Organism: Homo sapiens
Source: Enrichr library LINCS L1000 Chem Pert
Set type: genes differentially expressed after treatment with a drug or compound
Resource: https://clue.io/

Up-regulated or higher (138):
PEG10, STOM, LDLR, APOD, MSMO1, IFI6, ST3GAL5, SC5D, CFD, VCL, TFPI2, TXNIP, MYO6, NR4A2, PTP4A1, HLA-DQA1, SQLE, KRT19, PLCB4, PIK3IP1, MAP1LC3B, CCNG2, NR0B1, SFN, RGS1,
EAPP, PEG3, NEBL, TPP1, AREG, GPX3, CEACAM6, RARRES1, YPEL5, CXCL11, SELENOP, MEIS3P1, PDCD4, TGM4, ST6GALNAC2, SH3YL1, XIST, GBP2, EPB41L3, ATP9A, HSPB8, SPINK2, COL11A1, SCNN1A, IDI1,
RGS5, ZNF217, HMGCR, VIM, OLFML3, ECM1, MEIS1, CLDN3, HLA-E, FDPS, BHLHE41, LPIN1, IER5, FDFT1, CTSA, GSTM3, TSKU, PERP, BEX1, FADS1, UCHL1, ACKR3, GOLGA8A, MXI1, AAMDC,
CYP51A1, VTCN1, FCGBP, RAB11FIP1, HOOK2, KDSR, DDIT4, MYC, CEACAM1, FOXO4, IDS, DEPP1, PROM1, CDKN1A, VAT1, SPINT2, BNIP3L, TFAP2B, S100A14, SGK1, RNF128, DDIT3, IFITM1, GOLGA8B, SLC12A2,
PRSS8, QPCT, SMAD3, SCD, P4HTM, GRN, ANXA3, SLC35F2, CHMP1B, NSDHL, P2RY14, GATA3, PDGFD, GSN, LDOC1, ALDOC, RHOQ, SYT17, AMIGO2, FHL2, ATP6V0E1, SLC5A6, ADIRF, KLHL24, CXCL10,
RAP1GAP, TM7SF2, ABCC3, SPATA20, SAMD4A, TPM2, ADGRG6, KRT18, SNHG32, HMGCS1, MFAP5, SQSTM1, NPC2

Down-regulated or lower (79):
- NEIL3 (nei like DNA glycosylase 3)
- CCNA2 (cyclin A2)
- FZD10 (frizzled class receptor 10)
- CYP2A6 (cytochrome P450 family 2 subfamily A member 6)
- CDK1 (cyclin dependent kinase 1)
- GINS2 (GINS complex subunit 2)
- PNO1 (partner of NOB1 homolog)
- PBK (PDZ binding kinase)
- PLK1 (polo like kinase 1)
- RFC3 (replication factor C subunit 3)
- PLCXD1 (phosphatidylinositol specific phospholipase C X domain containing 1)
- DSCC1 (DNA replication and sister chromatid cohesion 1)
- CDC5L (cell division cycle 5 like)
- CA2 (carbonic anhydrase 2)
- C4BPA (complement component 4 binding protein alpha)
- GRWD1 (glutamate rich WD repeat containing 1)
- TACC3 (transforming acidic coiled-coil containing protein 3)
- PRKACB (protein kinase cAMP-activated catalytic subunit beta)
- KIF20A (kinesin family member 20A)
- CDCA3 (cell division cycle associated 3)
- COPS7A (COP9 signalosome subunit 7A)
- DTL (denticleless E3 ubiquitin protein ligase adapter)
- NIBAN1 (niban apoptosis regulator 1)
- RRM1 (ribonucleotide reductase catalytic subunit M1)
- BIRC5 (baculoviral IAP repeat containing 5)
- FEN1 (flap structure-specific endonuclease 1)
- RAD51C (RAD51 paralog C)
- UBE2C (ubiquitin conjugating enzyme E2 C)
- FOXM1 (forkhead box M1)
- RAD51AP1 (RAD51 associated protein 1)
- RAB5C (RAB5C, member RAS oncogene family)
- ATAD2 (ATPase family AAA domain containing 2)
- RRM2 (ribonucleotide reductase regulatory subunit M2)
- S100A9 (S100 calcium binding protein A9)
- FABP5 (fatty acid binding protein 5)
- LMO4 (LIM domain only 4)
- NEK2 (NIMA related kinase 2)
- P3H2 (prolyl 3-hydroxylase 2)
- FGFR3 (fibroblast growth factor receptor 3)
- TMPO (thymopoietin)
- RPL37A (ribosomal protein L37a)
- GINS1 (GINS complex subunit 1)
- POLE2 (DNA polymerase epsilon 2, accessory subunit)
- TUBB2A (tubulin beta 2A class IIa)
- HSPA8 (heat shock protein family A (Hsp70) member 8)
- CCNF (cyclin F)
- LMNB1 (lamin B1)
- CIT (citron rho-interacting serine/threonine kinase)
- TOP2A (DNA topoisomerase II alpha)
- CHL1 (cell adhesion molecule L1 like)
- RFC2 (replication factor C subunit 2)
- PDLIM1 (PDZ and LIM domain 1)
- NREP (neuronal regeneration related protein)
- CENPN (centromere protein N)
- SEPTIN9 (septin 9)
- YKT6 (YKT6 vesicular SNARE protein)
- MYBL2 (MYB proto-oncogene like 2)
- MCM4 (minichromosome maintenance complex component 4)
- DLGAP5 (DLG associated protein 5)
- POLR1G (RNA polymerase I subunit G)
- DLK1 (delta like non-canonical Notch ligand 1)
- NRGN (neurogranin)
- KIF18B (kinesin family member 18B)
- ASPM (assembly factor for spindle microtubules)
- KIF14 (kinesin family member 14)
- CCNB2 (cyclin B2)
- BDH1 (3-hydroxybutyrate dehydrogenase 1)
- NCAPG (non-SMC condensin I complex subunit G)
- CDC6 (cell division cycle 6)
- TK1 (thymidine kinase 1)
- TNFSF10 (TNF superfamily member 10)
- NCAPH (non-SMC condensin I complex subunit H)
- SDC2 (syndecan 2)
- NUSAP1 (nucleolar and spindle associated protein 1)
- DCK (deoxycytidine kinase)
- SERPINB3 (serpin family B member 3)
- CRLF1 (cytokine receptor like factor 1)
- MAD2L1 (mitotic arrest deficient 2 like 1)
- NMU (neuromedin U)

Set: LJP007 MCF7 24H-HG-14-8-02-10
